# CPC010 A375 6H-BRD-A68065211-10.0

Organism: Homo sapiens
Source: Enrichr library LINCS L1000 Chem Pert
Set type: genes differentially expressed after treatment with a drug or compound
Resource: https://clue.io/

Up-regulated or higher (91):
ADD3, ADH5, AFF1, ASRGL1, ATP6V0A1, BTF3P11, C11orf71, C1QA, CACNG5, CAPN10, CAT, CBLL1, CCDC59, CCKBR, CCL25, CCND1, CD44, CD93, CMAS, CNMD, COCH, CRY2, CYP2W1, DCAF11, DCUN1D4,
DDX19A, DDX28, DECR2, DGCR11, DICER1, DMWD, DTL, DYRK3, DYSF, EDA, EPOR, EPS8L1, EZH2, FOXC2, GFI1, HACL2, HEATR1, HEBP1, HEMK1, HLF, HLTF, HMGA2, HNF4G, HOMER2, HSPH1,
IER3IP1, IL27RA, JAK2, LAMP2, LMX1B, MAP4K1, MELK, NOTCH1, NPM1, NR0B2, NR3C1, OR10J1, PAGR1, PATJ, PAX4, PAX8, PHGDH, PHKB, PIH1D1, PPCDC, PPFIBP2, PPIA, PRCP, PRNP, PTK2B,
PTPN21, RAB2A, RACGAP1, RGS9, RITA1, SLC27A3, SNAP25, STUM, TBC1D1, TCP11L1, TGFB2, TM9SF2, UTP14A, ZNF586, ZZEF1, ZZZ3

Down-regulated or lower (78):
- ABLIM1 (actin binding LIM protein 1)
- ADM (adrenomedullin)
- AFM (afamin)
- AICDA (activation induced cytidine deaminase)
- ALOX5AP (arachidonate 5-lipoxygenase activating protein)
- AP3S2 (adaptor related protein complex 3 subunit sigma 2)
- APPBP2 (amyloid beta precursor protein binding protein 2)
- ARHGAP33 (Rho GTPase activating protein 33)
- ASAP3 (ArfGAP with SH3 domain, ankyrin repeat and PH domain 3)
- ATG12 (autophagy related 12)
- ATXN7L1 (ataxin 7 like 1)
- BCL6 (BCL6 transcription repressor)
- BHLHE40 (basic helix-loop-helix family member e40)
- BPIFA1 (BPI fold containing family A member 1)
- BUB1 (BUB1 mitotic checkpoint serine/threonine kinase)
- C2 (complement C2)
- CABP1 (calcium binding protein 1)
- CACNA1I (calcium voltage-gated channel subunit alpha1 I)
- CACNB1 (calcium voltage-gated channel auxiliary subunit beta 1)
- CALM1 (calmodulin 1)
- CAPRIN2 (caprin family member 2)
- CARMIL1 (capping protein regulator and myosin 1 linker 1)
- CASP10 (caspase 10)
- CASP6 (caspase 6)
- CCN2 (cellular communication network factor 2)
- CCND3 (cyclin D3)
- CHEK2 (checkpoint kinase 2)
- CHN2 (chimerin 2)
- CIAO3 (cytosolic iron-sulfur assembly component 3)
- CLEC7A (C-type lectin domain containing 7A)
- CLN3 (CLN3 lysosomal/endosomal transmembrane protein, battenin)
- COPB2 (coat protein complex I subunit beta 2)
- CPNE6 (copine 6)
- CYP1A1 (cytochrome P450 family 1 subfamily A member 1)
- DAXX (death domain associated protein)
- DFFB (DNA fragmentation factor subunit beta)
- DHRS2 (dehydrogenase/reductase 2)
- DLD (dihydrolipoamide dehydrogenase)
- DNAJB1 (DnaJ heat shock protein family (Hsp40) member B1)
- EBP (EBP cholestenol delta-isomerase)
- EIF5A (eukaryotic translation initiation factor 5A)
- EVA1B (eva-1 homolog B)
- EXOSC5 (exosome component 5)
- FAM114A2 (family with sequence similarity 114 member A2)
- GP2 (glycoprotein 2)
- GRK3 (G protein-coupled receptor kinase 3)
- H2BC5 (H2B clustered histone 5)
- HBB (hemoglobin subunit beta)
- HCN2 (hyperpolarization activated cyclic nucleotide gated potassium and sodium channel 2)
- HROB (homologous recombination factor with OB-fold)
- ICAM1 (intercellular adhesion molecule 1)
- JMJD6 (jumonji domain containing 6, arginine demethylase and lysine hydroxylase)
- KCNN2 (potassium calcium-activated channel subfamily N member 2)
- KIFBP (kinesin family binding protein)
- MAPKAPK2 (MAPK activated protein kinase 2)
- METRN (meteorin, glial cell differentiation regulator)
- MIR9-1HG (MIR9-1 host gene)
- NDUFS3 (NADH:ubiquinone oxidoreductase core subunit S3)
- NGRN (neugrin, neurite outgrowth associated)
- NPRL3 (NPR3 like, GATOR1 complex subunit)
- NRXN2 (neurexin 2)
- PCM1 (pericentriolar material 1)
- PEBP1 (phosphatidylethanolamine binding protein 1)
- PNKP (polynucleotide kinase 3'-phosphatase)
- POP4 (POP4 ribonuclease P/MRP subunit)
- POU4F2 (POU class 4 homeobox 2)
- PSMB10 (proteasome 20S subunit beta 10)
- PTK2 (protein tyrosine kinase 2)
- RAI14 (retinoic acid induced 14)
- RPA1 (replication protein A1)
- RPL23AP7 (ribosomal protein L23a pseudogene 7)
- SATB1 (SATB homeobox 1)
- SCP2 (sterol carrier protein 2)
- SHC1 (SHC adaptor protein 1)
- SMARCA4 (SWI/SNF related BAF chromatin remodeling complex subunit ATPase 4)
- SOX11 (SRY-box transcription factor 11)
- TBP (TATA-box binding protein)
- TNFRSF4 (TNF receptor superfamily member 4)
